colorectal cancer DOID-9256 human GSE32323 sample 552
Homo sapiens, Enrichr library Disease Perturbations from GEO

Study: GSE32323
Set type: genes differentially expressed in disease samples or models against controls
Resource: http://www.ncbi.nlm.nih.gov/geo/

Up-regulated or higher (264):
ACE2, ACSL1, AJUBA, AMIGO2, ANLN, APCDD1, APOBEC1, ARHGAP18, ASCL2, ASPM, AZGP1, BBOX1-AS1, BMP4, BORA, BST2, C19orf48P, C2, C2CD4A, CA9, CALB1, CBX3, CCL20, CCNB1IP1, CDCA7, CDH3,
CDK4, CDKN3, CEL, CEMIP, CFAP263, CFI, CHI3L1, CHMP4C, CHST4, CKMT2, CKS2, CLDN1, CLDN2, COL10A1, COL11A1, COL15A1, COL1A1, COL1A2, COL4A1, COL5A1, COL5A2, COL9A3, CRIPTO3, CRNDE, CST1,
CTHRC1, CTTNBP2, CXCL1, CXCL10, CXCL11, CXCL3, CXCL8, CXCL9, CYP2B6, CYP4X1, DACH1, DEFA5, DGAT2, DKC1, DLGAP5, DNAAF11, DPEP1, DUOX2, DUOXA2, DUSP14, EBPL, EGFL6, ENC1, EPDR1, EPHX4,
EPOP, EPSTI1, ERP27, ESM1, FAM220A, FAM3B, FAM89A, FAP, FCGR3B, FLRT3, FOXQ1, FUT1, FXYD5, FZD3, GALNT6, GAPDHP62, GGH, GNA15, GNPDA1, GPR143, GPR160, GRHL3, GRP, GTF2IRD1, GZMB,
H19, HILPDA, HMGB3, HMMR, HOMER1, IFI44L, IFI6, IFITM1, IGSF6, INHBA, IRAK1BP1, JADE3, JAG2, KIF18A, KIF20A, KLK10, KLK6, KRT23, KRT6A, KRT6B, KRT80, LCN2, LGR5, LGR6, LINC00623,
LMBR1, LOC100288092, LOC100505730, LOC100506918, LOC158863, LOC729680, LRP11, LRP4, LRRC8E, LY6G6D, LYPLA1, MACC1, MAGEA6, MCEMP1, MEST, MIR181A2HG, MIR4435-2HG, MME, MMP1, MMP10, MMP12, MMP3, MMP7, MRPS23, MSLN,
MTERF3, MXRA5, MYC, NAP1L1, NCF2, NEU1, NFE2L3, NICOL1, NMU, NOB1, NOD2, NUDCD1, NUF2, NUP37, NUSAP1, OLFM4, OSBPL3, PALD1, PDZK1IP1, PITX2, PLAU, PLCB4, PLEKHA8P1, PLTP, PMAIP1,
PMEPA1, PODXL, POT1, PPBP, PRAP1, PRIM1, PRMT3, PROCR, PRSS23, PSMB9, PSTPIP2, PUS7, PYGL, QPCT, RAD51AP1, RAD54B, RASSF10, REG1A, REG1B, REG3A, RLIG1, RNF128, RNF183, RNF43, RTEL1,
RUMY4, S100A2, S100A4, S100A9, SCD, SFRP4, SHISA2, SINHCAF, SLC22A15, SLC22A3, SLC35D3, SLC39A10, SLC6A20, SLC7A5, SLC7A7, SLCO1B3, SMKR1, SNHG32, SORD, SOX4, SOX9, SP5, SPARC, SPON2, SPP1,
STC2, SULF1, SULT2B1, SYBU, TACSTD2, TBC1D4, TCFL5, TCN1, TGFBI, THBS2, THSD1P1, TIGAR, TMA16, TMPRSS3, TNMD, TOP2A, TREM1, TRIB3, TRIM59, TRPM2, UBD, UBE2C, UBE2L6, UCA1, UTP14A,
UTP20, VSNL1, WIF1, WNT2, WNT5A, XPOT, ZFAS1, ZIC2, ZNF185, ZNF239, ZNF267, ZNF600, ZNF623, ZNRF3

Down-regulated or lower (336):
CHCHD10, IL6R, SGK1, BEX4, SLC25A20, THRB, AOC3, UGT1A8, CXCL13, CLCA1, LGALS2, KLK1, ADAMTS1, KLF4, SCGB2A1, IGLL3P, MATN2, CAMTA2, ATOSA, WLS, ITM2A, ITPKA, DISP2, P2RY14, TTLL6,
CCDC80, SIDT1, TMCC3, ATOSB, EPHX1, GCG, HSD11B2, NIBAN1, DHRS11, CAPN9, ARHGAP42, SOWAHC, FXYD6, CFH, GUCA2A, ABCG2, MAGEH1, PGAP4, TGFBR3, ENDOD1, ABCA8, PLA2G2A, TMEM61, MAL, SEMA6A,
PTPRH, ST6GALNAC6, NR3C2, PLA2G10, MUC2, TOX, GHR, SCARA5, SLC16A14, MAMDC2, KIT, NAP1L3, MT1E, GCNT2, RTL8C, RGS2, NR4A2, SPON1, CBFA2T3, CAPN13, IGLV1-36, PRIMA1, B3GNT7, PTGS1, RCAN2,
HOXB13, CLCA4, CAVIN2, GNAI1, IGK, RSPO3, BTNL8, TFF1, CDHR2, STMN2, CKB, ENPP2, HIGD1A, VSIR, PFN1, PIM1, DUSP5, PPP1R14A, ZG16, SYNPO2, FCGBP, MT1M, MYL9, RARRES2, CLEC3B,
ZNF423, TOX2, VCAM1, BMP2, MFAP5, CILP, ZNF575, SPARCL1, CFD, LOC652493, APOBR, RFLNA, ITLN1, CLU, TPK1, GLDN, PDK4, UGT1A10, C16orf54, TENT5C, FRMD3, FAM107B, CPA3, PARM1, IGLV2-11,
TIAM1, ABI3BP, FGL2, PKIB, ADORA2B, KCTD9, GPAT3, CDHR5, MT1F, INPP1, CPM, BEST4, ECRG4, MFAP4, ACKR1, ACTG2, IGKV1OR2-108, RTL8A, DPP10-AS1, TCEAL3, CD19, FFAR4, MT1X, MS4A1, CES2,
SYNM, SCG2, GPAT2, PLP1, SRPX, MIR22HG, KRT24, SST, SLC51B, TMEM220, CLTB, KDM5D, ETFDH, MMP28, RBM24, EP300-AS1, CD1D, KLF2, TCL1A, SLC13A2, LEFTY1, PCSK5, RAB27A, ATP2A3, CLDN23,
FHL1, EFEMP1, SPINK5, ADAMDEC1, AK1, TNFRSF17, BCHE, LOC100286909, ELOVL6, TUSC3, CCNYL1, TMEM100, ZBTB16, NKX2-3, SLC28A2, ST6GAL2, SFRP1, BEST2, MPEG1, RARRES1, CXCL12, PRAC1, MUC12, LTF, CCL19,
CCL14, CRELD2, CHST5, RTN1, NPY1R, TFCP2L1, UGT2A3, MALL, SCNN1B, MS4A12, CCDC68, IL10RA, ADH1C, DPP4, SIRT1, MBOAT1, FOXF2, MRGPRF, TP53INP2, VLDLR, SPIB, LOC100287411, SDCBP2, CHP2, TPPP3,
PELI2, IL1R2, IGKC, FGFBP1, SGMS2, SYNE3, CSRNP1, OGN, NAP1L2, RCSD1, CA7, SCNN1G, LPAR1, VIP, CERK, C6orf136, JCHAIN, RFX6, PCK1, NMRAL2P, FRZB, DNAJC12, MEIS3P1, GLYR1, CLDN5,
GPX3, FBLN2, MYOCD, ARRDC4, CHGA, IGLV1-44, HOXD13, C3, ANO5, TPSG1, SLC60A1, CYAT1, PRKAG2-AS1, OLFML3, NXPE4, HEPACAM2, HRCT1, TSPAN7, HBA1, GPM6B, FBLIM1, PRKAR2B, CHRDL1, ROR1, SETBP1,
NDEL1, GREM2, LOC100505501, RASA4, CCL15-CCL14, SCGN, UGT2B17, CCL23, CWH43, CNTN3, NAP1L5, CLGN, CNN1, DPP10, INSL5, GDPD3, DMXL1, LINC00261, HSPA2, KCTD12, EPB41L3, EMP1, ARL14, ARHGEF9, MEOX1,
ENTREP2, ARMCX1, CA4, ITM2C, FOSB, FGF13, AKAP19, LOC100506948, CPE, ST6GALNAC1, SLC67A1-AS, SPPL2A, JAM2, SI, RPS4Y1, GUCA2B, VSIG2, CYBRD1, DPT, BEX1, TPH1, C1orf226, NECTIN3, FAM107A, ADH1B,
FDCSP, GNE, KLHL13, MYH11, PYY, SPINK4, CHGB, C7, REG4, CLDN8, ZFP36
